# AK040954 experiment 20

Organism: Mus musculus
Source: LncRNA2Target, expression changes after lncRNA knockdown or overexpression

Genes that go up (1514):
Tmem267 Glce Icam1 Bach2 Actn4 Selenow Zcchc3 Cpz Skil Gng10 Prr12 Nfic Nectin2 Plekho1 Ndrg4 Prmt5 Mustn1 Inhba Phlda1 Ift70b Ngf Vopp1 Ptgfrn Mmp11 Cklf
Tmem45a Tbl3 Atp6v0d1 Wdr1 Pmp22 Pitpnc1 Pygb Myof Zfp119a Pdgfd Mocs1 Tnfrsf23 Fam241b Col14a1 Krt19 Nmrk1 Tek Tfpt 1810009A15Rik Ctdsp1 Il6 Bmp1 Ilk Rnf128 1810055G02Rik
Tnfrsf10b Mthfd2 Akt3 Adpgk Kif5b Stam Slc1a4 Antxr1 Tspyl1 Ptk2 Hspa1b Wnt2 Fkbp8 Fntb Zfp105 Bean1 Csf1r Rlig1 Med19 Cilk1 Glipr2 Nucb1 Tmem62 Mtmr2 Fuca2
Itga5 Fer Inafm2 Maff Msmo1 Nprl3 Chst2 Ccnd3 Hoxa1 Tsc22d1 Btbd3 Irak1bp1 Rnf14 Polr3gl Jund Tpgs2 Cdh11 Ufd1 Smim3 Nectin3 Lims1 Man1a2 Farp1 Thbs1 Septin8
Cdc42ep3 Fyn Nfya Prr13 Furin Syt11 Hoxc13 Anxa5 Pck2 Ppp1r8 Hmga2 Ampd3 Tead3 Calr Sipa1l2 Tpst2 Arnt Ncor2 Septin7 C1qtnf4 Fam216a Aaas Clic4 Actn1 Gdf15
Stx7 Rab22a Lipa Mgp Arhgap17 Wipf1 Col15a1 Gorasp2 Slc7a5 Arhgdib Pcbp4 Rlf Rassf5 Gpc3 Crybg3 Dda1 Adm Ppt1 Slc4a2 Polr1b Arhgdia Sh3gl3 Edem2 Wdfy1 Iars1
Tbl1x Samd4b Pcsk6 Rhod Abracl Anxa6 Jdp2 Hes1 H2ax Ccdc59 Dusp3 Polk Serpinb9b Mapre1 Qpctl Zdhhc9 Cd109 Rnmt Pdcl3 Actr3 Esd Sfrp1 Elmod3 Cd9 Csf1
Slc25a36 Stk24 Atp1a1 Mynn Fblim1 Gadd45g Cast Tmem35a Sptan1 Leng8 Nfe2l2 Ssbp3 Efna4 Papss2 Cd248 Snhg8 Notch3 Asah2 Tmem184b Bmpr1a Eri3 Tcf7l2 Rragc Niban2 Crip2
Slc35f6 Pacs2 Ubl7 Rpap2 Igfbp2 4833439L19Rik Hip1 Susd2 Ube2e2 Cdr2 Myadm Efhd2 Slc16a4 Mri1 Ier3ip1 Pcdh7 Sh3bgr Gstm1 Niban1 Fbxo42 Mmp23 Slc20a1 Dnajc14 Lsm2 Dennd5a
Fbxw5 Mycbp2 Slc35b4 Dync1li1 Gpsm3 Zbtb1 Tcn2 Fzd2 Cxcl5 Sh3yl1 Gpc4 Chmp1b2 Cdkn2b Lrp1 Ywhaz Rad1 Kmt2a Tmem150a Csnk1a1 Acot2 Fgf18 St3gal2 Cnn1 Ppp1r11 Palld
Mindy3 Smtn Tmsb4x Entpd6 Ubald1 Nherf1 Rara Pcyt1a Nedd9 Copb2 Scmh1 Pcnx4 Dbnl Axl Trim28 Lmcd1 Tlr4 Mpv17 Trpv2 Sod3 P2ry6 Stam2 Tmcc3 Herpud2 Gabrb1
Pard6g Ppme1 Zfp354a Ddit4l Eps8 Cd34 Vnn1 Pfn2 Src Slc44a1 Nek6 Cmah Zdhhc14 Gadd45b Tubb6 Urm1 Atg13 Map1b Acvrl1 Myh11 Pgap4 Gltp Pcdh1 Tmbim1 Cep295nl
Capn1 Il1rn Grem2 Pomk B3gnt2 Rbl2 Fmn1 Strada Mlh3 Fzd8 Ecm1 Kpna4 Pitpnb Speer3 Phldb2 Fhdc1 Tgfb1i1 Ap2a1 Dtx3 Phtf1 Hspb7 Pum2 Plekho2 Lmna Rgs19
Tpd52 Ralgapa1 Ppp2r5b Rbpms Perp Ece1 Pbxip1 Mlf2 Mtpn Colgalt1 Itfg1 Lims2 Csgalnact2 Bcl7b Tst Pias2 Klhdc8a Kansl1l Atosb Ca8 Havcr2 Emb Hoxb6 Iffo1 Gabpb1
Hipk3 Dok5 Abat Dhcr24 Plat Hbegf Ndn Cad Wdtc1 Snx18 Psph Meis3 Nr2c1 Mtmr9 Dlk1 Cst3 Ighm Tpm4 Pcdhb3 Atp6v0b Mfsd6 Procr Phpt1 Capza2 Il1r1
Zfp90 Myo1d Fam89b Yy1 Spop Plek Maz Tlnrd1 Id3 Zswim1 Cacna1a Mdm2 Ncdn Gpnmb Ncstn Usp22 Zfp362 Copa Rai14 Dstn Anxa1 Tbpl1 Prepl Prkcd Dnajb3
Rnpep Teddm3 Fscn1 Ttc39b Fam222b Thap4 Rilpl1 Wfs1 Atp11a Sirt2 Prkca Med12 Irag1 Vash2 Ifngr2 Tmem263 Fas Pals1 Shoc2 Pdlim5 Kansl1 Ppp1r18 Hoxb3 Creb3l1 Pdgfrb
Ajuba Tenm3 Prmt2 Tmem38a Slc30a7 Dnm2 Magee1 Entpd7 Tmem38b Osbpl5 Abi1 Plppr2 Cited2 Plaur Naglu Mras Akt1 Tradd Ttll1 Tbc1d13 G6pdx Trim16 Acvr1 Rps6ka4 Sertad1
C1qtnf6 Ttc28 Apobr Dnajb5 Ada Rnf19b Golt1b Dnm1 Efna5 Snapin Upf1 Uchl1 Gtse1 Csrp1 Flvcr2 Pld3 Tes Maml1 Plekhf1 Txndc12 Chst14 Tln1 Akirin2 Zfp503 Ppm1g
Wwtr1 Klk8 Phlpp1 Spryd3 Ndfip2 Mapk6 Crlf1 Dmpk Fto Srrt Pkm Atp6v0e2 Decr2 Tram1l1 Hoxb8 Copz2 Rgs16 Smad7 Ptpn9 Prelp Col1a1 Trim46 Vwa5a Nrbp1 Map1lc3a
Fhl2 Arfgap3 Mgat2 Samd4 Sirpa Clip1 Olfm1 Tmem131 Tmem106b Apbb2 Pdpn Nat2 4930429B21Rik Praf2 Hk1 Ube2m Plec Strn4 Tsc22d4 Adamtsl5 Rexo2 Gem Ifi27l2b Khdrbs3 Dst
Etv6 Stbd1 Nabp2 Glipr1 Ankmy2 Dcbld2 Fam220a Hace1 Rab4a Stx12 Glis2 Rnd3 Cacna1g Cck Golph3 Serpine1 Tnfrsf21 Nptn Soat1 Tle4 Dlx2 Tagln Mgat1 Pcgf2 Specc1
Cda Kctd11 Camk1 Smarcd3 Bmp4 Abhd4 Actc1 Wbp2 Gbf1 Bcl2l1 Olfml3 Mapre2 AI837181 Cds2 Adipor1 Flna Ephx1 Ino80e Snx9 Cux1 Asah1 Ncln Eif4ebp2 Hif1a E2f6
Nab2 Dhx8 Pdzrn3 Bcam Rb1cc1 Smoc2 Rap2a Lrrc8c Gabarap Grina Ttc8 Rgs4 Gatad2a Enpp1 Plagl1 Gt(ROSA)26Sor Mrgprf Ak5 Man2b2 Selenon Ltbp3 Adgrl1 Mcub Dpysl3 Vasp
Mdfic Nr2f2 Myzap Kat6a St7 Ptpn23 H19 Tubb3 Nbea Plekhj1 Ppp6c Zfp52 Golim4 Gfpt2 Pbx3 Zbtb25 Colec12 Ttc7b Rab31 Dnajb4 Acot10 Faim Il3ra Prune1 Plekhb2
Scn1b Cdkn1c Msn Fndc10 Thbs2 Cryab Rac1 Gpx1 Cnot12 Cltb Ppp2cb Slc6a17 Snai1 Kdelr3 Lztr1 Itgb1 Tmed7 Lrp10 Rbp1 Stk3 Bcar1 Efs Ripor2 Scel Dennd10
Col5a3 Hmg20b Slc46a1 Trac Ski Homer3 Shmt2 Dyrk1a Serinc3 Timmdc1 Eno2 Sdhc Frk Ppp1r14a Gatad2b Slc39a6 Vasn Arhgap10 Rnf115 Sars1 Lrrk1 Pfn1 Dlg5 Gclm Etl4
Tor1aip2 Bag6 Smn1 Camk2g Actr1a Ap3m2 Pigm Arl6 Dcaf12 Ptprg Mcam Cyp2e1 Emp3 Gnb1 Myo5a Agfg1 Cep250 Tprg1l Arl8a Capg Robo1 Traf3 Smad1 Arid1a Efemp2
Cfl2 Zfr Creb3l2 Fjx1 Hpcal1 Hsf2 Pdlim1 Hs6st2 Chic1 Pml Tpbg Atp1b1 Dnttip2 Nars1 Tmem43 Tab2 Cdyl Sox12 Asap1 Pam Pdk3 Arhgef28 Pltp Eefsec Jup
Slc6a8 Ccdc93 Tgif1 Pabir1 Mfap4 Klc1 Tcfl5 Lima1 Lefty1 Gstt3 Atxn7l1 Psmb7 Ackr3 Cgref1 Zswim6 Phldb1 Gspt1 Nectin1 Inpp5b Ripk3 Rtn4r Vps50 Limk2 Prss23 Tnnc1
Ccdc6 Ranbp9 Nras Pkd1 Inhbb Arhgef10 Cemip2 Ar Calhm5 Plk2 Gdi1 Trim59 Dusp15 Tbca Dcxr Adam19 Napa Slc10a3 Ptprn Ptpn14 Rgl1 Rap1b Cyb561 Sema5a Cldnd1
Rgs17 Fosl1 Rhoc Gpr137b Ptprz1 Fstl3 Tinagl1 Flnb Trim24 Slc2a10 Slc7a3 Igf2bp2 Srd5a3 Unc5b Lgals9 Isg20 Plbd2 Fbn1 Runx1t1 Hspa1a Cacna1c Calu Brd3 Snx4 Rin1
Akr1c14 Cbarp Zdhhc2 Bex3 Rtn1 Prkag2 Iqsec1 Rsu1 Prrx2 Tagln2 Lats2 Ramp1 Appl1 Slc25a24 Fgf7 Bicd2 Col12a1 Acta2 Tceal8 Ccn4 Mdk Cnot7 Scara3 Tead1 Nnat
E2f4 Hs2st1 5730408K05Rik Pon2 F2r Scamp4 Ganab Prep Trp53 Chst12 Peak1 Smad4 Pdcl Wdr36 Yars1 Klf4 Zfpl1 Mylk Sh3bgrl3 Rnf111 Nrdc Gna13 Actr2 Vegfd Csgalnact1
Trim32 Ncam1 Cdc73 Mical2 Slco2a1 Git1 Zfp423 Kat7 Tuba4a Tpm2 Map1s Phf12 Csf2ra Ankrd1 Acot9 Zfhx4 Scfd1 Gpx8 Has2 Irf2 Dr1 Max Aip Mafk Hoxd8
Tmem123 P3h3 Rab32 Slc39a14 Rnf130 Ntan1 Ube2l6 Npc1 Itgb5 Rhob Spats2l Scamp1 Nenf Bcap29 Ccl7 Msantd2 Ror2 Zfp385a Rab23 Ptprf Irf9 Aebp1 Wwp1 Rasa1 Camk2d
Basp1 Tmod3 Ccn2 Fam53c Lrrc49 Elk3 Reps1 Far1 Pcdhb17 Meox2 Nherf2 Ces2g Cald1 Triobp Apcdd1 Rab4b Anxa3 Nmt2 Bmpr2 Cmip Gtf2h1 Bdnf Pi15 Id4 Nes
Api5 Bag2 Prps2 Pcdhb22 Nbl1 Rasa4 B4galt4 Rcbtb1 Vat1 Rnf13 Ccnk Trpc4ap Zfp944 Ube2d1 Ugcg Jam2 Arpc4 Iqgap1 Fads1 Bid Maoa Scly Adamts10 Mafb Frmd6
Dusp1 Tm7sf3 Ywhae Lxn Ptgs1 Myl7 P3h4 C1ql3 Bcat2 Ypel3 Mxra8 Eln Tubgcp3 Kif1a Cd59a Fbxo11 Flt1 Myh9 Bcl9l Col4a5 Fez1 Ppp3cc Ptbp3 Slc25a13 Ighv1-12
Kif2a Orc5 Sidt2 Ccng1 Lrrc42 Degs1 Abcb1b Thy1 Lsm12 Nnt Igfbp4 Ggcx Klhl26 Parp8 Rab21 Cap1 Fkbp10 Nap1l3 3110040N11Rik Dtna Tgfb2 Rnase4 Kcne4 Ch25h Tm4sf1
Ramp2 Clba1 Gadd45a Il10rb Boc Pbx1 Trip6 Pdlim4 Gpx3 Ehd3 Tmem63a Ccnd1 Scpep1 Atn1 Lypla1 Slc7a11 Osmr B4galt7 Tnfaip1 Selenom Pim1 Ptms Pstpip1 Bsg Ptpn12
Fli1 Hnrnpl Pkd2 Arhgdig Map6 Nr1h2 Kcnab1 Mta1 Pld2 Hyal1 Rab3il1 Gpc6 Nkap Rpp25 Micu1 Hycc1 Agpat1 Sri Htra2 Zdhhc20 Dhcr7 Tomm6 Prkx Sytl2 Ckap4
Sumf1 M6pr Lcp1 Anapc11 N4bp1 Suox Tsg101 Rrp7a Nosip Fyb1 Sfxn3 Txndc17 Rab11a Akap12 H2-D1 Igf2 Asns Ankrd13a Slc1a6 Zfp521 Fbln7 Yipf4 Fez2 Amotl2 Tbxa2r
Hyou1 Ubxn2a Cd44 Fam120a Pmaip1 Ccn3 Psme3 Acta1 Irx5 Cxcl14 Pcdhb20 Ptrh1 Pknox1 Pdk2 Slco3a1 Sgpl1 Ift74 Myo6 Bri3 Rbpj Aldh18a1 Pmepa1 Tmem47 Dkk3 Gfpt1
Ifitm2 Wsb1 Sdc2 Galnt16 Shisa5 Grk6 Arf4 Gm19361 Ldlrap1 Qpct Spry1 Casp8 Nox4 Spry2 Rab5c Lasp1 Slc6a9 Snap47 Capn2 Sec31a Mybl1 Slc66a3 Snap91 Pde2a Mrtfa
Tpk1 Trmt1l Limch1 Dcakd Lingo1 Ehd4 Hvcn1 Calhm2 Slc15a4 Cdsn Tkfc Sorbs3 Kctd17 Crk Etohd2 Nub1 Hspa2 Crim1 Eid1 Prnp Ext1 Tsku Tgfb3 Cltc Carmil1
Rbms1 Zdhhc6 Trp53rka Myo1c Lppos Plod3 Avpr1a Abcd1 Kazn Ric8a Foxn2 Rap1gds1 Anpep Ak1 Fstl1 Steap1 Ccn5 Pappa Col8a1 Fermt2 Ddr1 Ak3 Efnb1 Arfip2 Ggh
Srpra Klf3 Atp6v1a Adissp Zyx Lmod1 Rnf157 Igsf8 Med28 Mypop Rad23a Tns1 Otub1 Dbn1 Ppp5c Bcat1 Pfkl Npdc1 Gsta3 Rock2 Adam9 Map4k5 Caprin2 Rprm Ero1a
Man1b1 Abcg2 Timp2 Ncoa3 Trim3 Rnft1 Mprip Maged2 Gask1b Ascc1 Osr2 Litaf Serping1 Cdc42se2 Arsa Kctd10 Zbtb11os1 Mad1l1 Rad23b Tm9sf4 Rp2 Arhgef1 Large1 Chac1 Coro1c
Gipc1 Tesk1 Capzb Cpne2 Gclc Cdc50a Ptger4 Fst Inpp5a Nqo1 Tmeff1 Ccnt1 Rarg Rcn1 Mtch1 Creb1 Tmem106c Fbln5 Atp11b Psen1 Gpr35 Bcl10 Prkaca Serpine2 Cygb
Asb3 Fbxo25 Actg2 Ptger3 Nudt4 Pdzd11 Prrx1 Ankrd40 Hs6st1 Tmem98 C1qtnf3 Atp6v1b2 Myl9 Arpc2 Smap1 Zfp275 Uba1 Cap2 Twsg1 Armcx2 Ddr2 Susd6 Clasp2 Ereg Kdelr1
Tanc1 Cpeb1 Ergic1 Bag3 Cpe Mboat7 Nrcam Thbd Atp6v0a1 Gdnf Tug1 Abhd12 Scarb2 Flot2 Ephb4 Plcb4 Loxl2 Rapgef6 Zfand3 Nanos1 Ptk2b Ly96 Vangl2 Cmtr2 Gli2
Jak1 Guk1 Klf2 Epn2 Cacnb3 Grb14 Srprb Ggact Cdk18 Cd68 Ltbp2 App Tspan6 Sdc3 Comt Get3 Efnb2 Meis2 Pmf1 Cmtm3 Pea15a Igf1r Mfap5 Tpm1 Tgfb1
Bltp1 Lgalsl Wnt5a Adgra3 Mpdz Ccdc102a Pxk Bok Timp1 Lbh Fam114a1 Foxc2 Nkd1 Ssr3 B3gnt9 Zfp644 Alpl Tbp Ccdc86 Eif2ak1 Tnc Ntn4 Tmcc2 Sp3 Itgav
Gnaq Cdkn1b Glg1 Gnai2 Nat6 Epb41l3 Stxbp1 Tnfrsf12a Arhgap21 Ctdnep1 Npepps Cnn3 Wdsub1 Hspa4l Pja2 Krcc1 Sec23a Plxnb2 Dhrs11 Nynrin Snai2 Esm1 Emd Arhgap1 Zfp426
Sf3b3 Spata6 Bak1 Ctbp2 Svil Plscr3 Rdh9 Pdlim2 Igdcc4 Ppp2r1a Rhbdd1 Sp2 Tle5 Atp6ap2 Wasf1 Tk2 Aplp1 Porcn Drap1 Rhoj Gjb5 Pno1 Grem1 Cyb5r3 Ace
Plxdc2 Ddx19a Snap23 Ltbr Plekha3 Wls Pakap Pvr Znhit1 Ezr Slc35a5 Ptbp1 Spart Mapre3 Herpud1 Tmem184c Cnn2 Tead2 Arhgef2 Fzd7 Mmp14 Pdgfa Lhpp En1 Clptm1
Msrb1 Slc38a1 Tmem37 Npr2 Ncs1 Socs5 Tbrg4 Tcea3 Ctps1 Strn3 Rusc2 Fgf2 Krit1 B4galt6 Actr1b Runx2 Wdr83os Pilra Gstm5 Cyb5r1 Elmo2 Nav2 Fam43a Usp4 Mmp2
Rerg Tiam1 Adgrd1 Ltbp1 Lrp6 Rab30 Pls3 Ap3s2 Rps6kc1 Gss Carm1 Ccdc127 Nhsl1 Galnt2 Gpr153 Cpox Cdh3 Rcn2 Chpf Pkia Abhd17c Csnk1e Runx1 Fgfr1 Depdc7
Sel1l Alg2 Loxl1 Mast2 Ccl8 Marcksl1 Ctnnd1 Coro2b Uap1l1 Timp3 Mapkapk2 Zfpm1 Dctn6 Tmem19 Ccn1 Dedd Slit3 Tspan5 Rasl12 Morc4 Celf4 Dlg1 Pdlim7 Slc35c1 Palm
Ggta1 Grk4 Twist1 Klhl5 Slc39a13 Parva Tspan2 Adcy7 Dysf Mettl1 Usp21 Vangl1 Add1 Prkar1b

Genes that go down (1723):
1700030K09Rik, 1700067P10Rik, 1700094J05Rik, 1700123K08Rik, 1810021B22Rik, 1810030O07Rik, 2010003K11Rik, 2310011J03Rik, 2510002D24Rik, 2510009E07Rik, 3110009E18Rik, A2m, A530016L24Rik, Aacs, Aar2, Aarsd1, Aatf, Abca7, Abcb6, Abcd3, Abcg1, Abhd15, Abt1, Abtb1, Acaa1a,
Acaa1b, Acaa2, Acacb, Acad10, Acadm, Acads, Acadsb, Acadvl, Acat1, Acat2, Acer2, Ackr2, Acly, Aco2, Acot5, Acot8, Acox1, Acp1, Acp5, Acp6, Acrbp, Acss2, Actn3, Acvr1c, Acvr2b,
Adam12, Adamts15, Adck1, Adcy6, Add2, Adh1, Adhfe1, Adig, Adnp, Adora1, Adprs, Adra1a, Adtrp, Afg3l1, Afg3l2, Agpat3, Agpat5, Agt, Agtr2, Ahsa1, Ahsa2, Ahsg, Aifm1, Aimp2, Ak2,
Ak4, Akap1, Akap8, Akap8l, Akr7a5, Alad, Alas1, Aldh1l1, Aldh2, Aldh9a1, Aldob, Alg1, Alg12, Alg9, Alx3, Alx4, Amacr, Anapc5, Anapc7, Angpt2, Angptl4, Angptl8, Ank3, Ankhd1, Ankrd24,
Ankzf1, Anp32a, Anp32e, Antkmt, Aox1, Aox4, Ap1g2, Ap5s1, Apeh, Aph1a, Apip, Apln, Apmap, Apoc1, Apoc2, Apoc3, Apoe, Apom, Appbp2, Aqp2, Arfgef1, Arhgap45, Arih2, Arl10, Arl6ip4,
Armc12, Arrb1, Arxes1, Arxes2, As3mt, Asf1a, Asf1b, Aspa, Aspm, Atad3a, Atg101, Atg14, Atg16l1, Atg4d, Atm, Atp13a1, Atp1a2, Atp5mc3, Atp6v1e1, Atp7a, Atp8b3, Atpaf2, Atraid, Atxn7l3b, AU020206,
Auh, Aurka, Aurkaip1, Aurkb, B3gnt4, B9d2, Baalc, Bambi, Banf1, Baz2b, Bbln, BC003965, Bccip, Bckdha, Bckdhb, Bcl11b, Bcl6, Bcs1l, Best2, Bicc1, Birc2, Birc5, Bkgd, Blmh, Bloc1s4,
Bltp2, Bltp3a, Blvra, Bnip1, Bola1, Bphl, Bpifb2, Bpifb5, Brap, Brca1, Brca2, Brd7, Brd8, Brwd3, Bscl2, Btf3l4, Bub1b, Bub3, Bud31, Bzw1, Bzw2, C130036L24Rik, C1qtnf12, C2cd2, C3,
C8g, C9orf72, Ca11, Ca2, Ca4, Cables1, Cabp7, Calml4, Camk1g, Camkk2, Camp, Capn3, Capn6, Casp3, Casp6, Cav3, Cbfb, Cblc, Cbr1, Cbr4, Cbx6, Cbx8, Cby2, Ccdc137, Ccdc163,
Ccdc22, Ccdc71l, Ccdc91, Cckbr, Ccl9, Ccna2, Ccnb1, Ccnb2, Ccne1, Ccne2, Ccnl2, Ccnt2, Cct3, Cd2, Cd2bp2, Cd320, Cd36, Cd99l2, Cdc123, Cdc20, Cdc25a, Cdc25b, Cdc45, Cdc7, Cdca3,
Cdca5, Cdca7l, Cdh23, Cdk1, Cdk12, Cdk2ap2, Cdk5rap3, Cdkl2, Cdkn2a, Cdkn2c, Cdkn2d, Cdpf1, Cdt1, Cebpzos, Cela1, Celsr3, Cenatac, Cenpa, Cenpe, Cenpf, Cenph, Cenpk, Cenpm, Cenpn, Cenpq,
Cep131, Cep15, Cep152, Cep19, Cep55, Cep89, Cerk, Ces1d, Ces1f, Cfap410, Cfd, Cfh, Cfi, Chchd10, Chchd3, Chchd4, Chchd5, Chd4, Chl1, Chmp4b, Chp1, Chrac1, Chrdl1, Chrdl2, Chrnb3,
Chtf18, Ciao1, Ciao3, Ciapin1, Cib2, Cidec, Cimip2a, Cisd1, Cited4, Clca3a1, Clcn3, Cldn1, Cldn11, Cldn14, Clec14a, Clec3b, Clic3, Clmb, Cln3, Clp1, Clpb, Clpp, Clstn3, Clu, Cluh,
Cma1, Cmbl, Cmc2, Cnnm1, Cntrob, Coa3, Coa5, Coa7, Coasy, Cog4, Col11a1, Col13a1, Col16a1, Col4a4, Commd4, Commd5, Commd9, Comp, Cops8, Coq5, Coq6, Coq7, Cox14, Cox15, Cox17,
Cox19, Cox6a2, Cox7a1, Cox7a2, Cox7a2l, Cox8a, Cox8b, Cp, Cpsf4, Cpsf7, Cpt2, Crat, Crebrf, Crisp1, Crygf, Cryz, Csad, Csf3r, Csl, Cspp1, Cstf2t, Ctc1, Ctnnbl1, Ctsc, Cul1,
Cwf19l1, Cwh43, Cxcl10, Cxcl12, Cxcl13, Cxcl16, Cyb561d2, Cyb5b, Cyp27b1, Cyp2a12, Cyp2c70, Cyp2d22, Cyp4a10, Cyp4b1, Cyp51, Cyp7b1, Cyp8b1, Cyth1, D8Ertd738e, Dbi, Dbt, Dcaf11, Dcpp3, Dcps, Dctn3,
Dctpp1, Ddhd2, Ddit4, Ddrgk1, Ddt, Ddx17, Ddx4, Ddx47, Ddx51, Ddx6, Decr1, Dennd2d, Deptor, Dgat1, Dguok, Dhodh, Dhrs1, Dhrs4, Dhrs7, Dhrs7b, Dhx30, Dhx38, Dhx58, Diaph2, Dicer1,
Dipk1b, Dkk2, Dlgap5, Dlst, Dlx1, Dmac1, Dmac2, Dmap1, Dmbt1, Dnaaf1, Dnah8, Dnajb2, Dnajc11, Dnajc15, Dnajc24, Dnajc4, Dnajc7, Dnajc8, Dnmt1, Dnmt3a, Dnmt3b, Dohh, Dok2, Dpagt1, Dph5,
Dpp3, Dppa5a, Dram1, Dtl, Dtx2, Dtymk, Dus1l, Dusp22, Dvl3, E2f8, E4f1, Ear1, Ear2, Ebf2, Ebp, Ebpl, Ech1, Echdc1, Echdc2, Echdc3, Echs1, Eci2, Ecrg4, Ecsit, Edc4,
Egln2, Egln3, Egr1, Egr2, Egr3, Eif1, Eif2ak4, Eif2b1, Eif2b4, Eif2s2, Eif3c, Eif3g, Eif4b, Eif4e, Elane, Ell, Elof1, Elovl3, Elovl4, Elp1, Elp2, Elp3, Elp5, Emc2, Emc6,
Emc8, Emc9, Emg1, Emilin1, Endog, Enpep, Enpp2, Epb41l5, Epha5, Epor, Eri2, Ermp1, Esco1, Esr2, Esrra, Esrrb, Etfa, Etfb, Etfbkmt, Etfrf1, Exo1, Exoc6, Exosc4, Exosc7, F13a1,
F7, F8, Fah, Fahd1, Fam107b, Fam110c, Fam117a, Fam162a, Fam167b, Fam169a, Fam193b, Fanci, Fancl, Farsb, Fasn, Fastkd1, Fbf1, Fbh1, Fbxl15, Fbxl6, Fbxo28, Fbxo32, Fbxo45, Fcgrt, Fdx1,
Fdxr, Fen1, Fetub, Fev, Ffar2, Fgf10, Fgf8, Fh1, Fhip1b, Fhip2a, Fhod3, Fkbp2, Fkbp4, Fkbp5, Fkbpl, Fktn, Flad1, Fmc1, Fmo1, Fmo2, Fmr1nb, Foxo4, Foxred1, Fuom, Fus,
Fut2, Fxyd1, Fyco1, G0s2, G3bp2, Gab3, Gabrb2, Gabrp, Gale, Galt, Gamt, Ganc, Gar1, Gatd3a, Gbp7, Gcc2, Gcdh, Gda, Gdap10, Gdpd2, Gfm1, Gfus, Ggt5, Ghrh, Gigyf1,
Ginm1, Gins1, Gja1, Gja3, Gk, Gldc, Glrx, Glul, Gm6211, Gmeb1, Gmnn, Gnmt, Golt1a, Gon4l, Gpat4, Gpatch2, Gpbp1, Gpd1, Gpn1, Gpr12, Gpr15lg, Gpr88, Gprc5b, Gpt, Grcc10,
Grhl1, Grhpr, Grid2ip, Grin2b, Gripap1, Grpel1, Gsn, Gstk1, Gstt2, Gstz1, Gsx2, Gtf2f1, Gtf2h3, Gtf2h4, Gtpbp2, Gtpbp3, Gtpbp6, Gucd1, H1f0, H1f2, H2-Ab1, H2-K1, H2-M3, H2az2, H3f3b,
H4c8, H4c9, H6pd, Hacd3, Hacl1, Hadh, Hagh, Hand1, Hat1, Haus3, Hcar2, Hcn3, Hdac3, Hdac9, Hdc, Hdhd2, Hdhd3, Hebp1, Hectd1, Helb, Helz2, Heph, Hes6, Hesx1, Hfe,
Hibch, Hif3a, Hk2, Hmbs, Hmgcl, Hmgcs1, Hmgcs2, Hmgn5, Hmox1, Hmox2, Hnrnpc, Hnrnpdl, Hnrnph3, Hnrnpul2, Homer2, Hopx, Hoxa5, Hp, Hpf1, Hps4, Hrh4, Hscb, Hsd11b1, Hsd11b2, Hsd17b10,
Hsd17b11, Hsd17b12, Hsd17b4, Hsd17b8, Hspa14, Hspa4, Hspa9, Hspe1, Htatsf1, Htr6, Htra1, Huwe1, Hycc2, Icmt, Idh1, Idh2, Idh3a, Idh3b, Idh3g, Ier2, Ifi204, Ifi35, Ifngr1, Ift140, Ift172,
Ift20, Ift38, Ift46, Iftap, Igbp1, Igf1, Igfbp3, Ighmbp2, Igkv4-57, Iigp1, Ikbke, Il13ra2, Il15ra, Il17ra, Il31ra, Il4ra, Ilrun, Immp2l, Imp3, Impa2, Impact, Incenp, Ing4, Insl6, Ints12,
Ipo11, Ipo8, Irf3, Irs1, Irs2, Isca2, Isoc1, Isoc2b, Isyna1, Itch, Itga2b, Itga6, Itih4, Itih5, Itpk1, Itpka, Jagn1, Jarid2, Jmjd6, Jmjd8, Josd1, Jpt1, Kazald1, Kbtbd4, Kcnb1,
Kcnh1, Kcnk7, Kcnn1, Kctd14, Keap1, Kif1c, Kif20a, Kif21b, Kif22, Kif23, Kif2c, Kif4, Klb, Klc2, Klf1, Klf17, Klf9, Klhl25, Klra17, Knstrn, Krt36, Krt79, Krtap3-1, Krtdap, Kyat3,
L2hgdh, Lama2, Lama4, Lamb1, Lamtor2, Lamtor3, Lamtor4, Las1l, Lck, Lcmt1, Lcn2, Lcor, Ldb2, Ldlr, Lemd2, Letm1, Lgals4, Lgals7, Lgi4, Lhb, Lhx8, Lias, Lifr, Lig1, Lipe,
Lipt1, Llgl2, Lman2, Lmbr1l, Lmnb1, Lmnb2, Lmo2, LOC100861853, Lonp2, Loricrin, Lpcat3, Lpgat1, Lpin1, Lpl, Lrg1, Lrpap1, Lrrc23, Lrrfip2, Lrwd1, Lsm1, Lsm14b, Lsm4, Lss, Luc7l, Lum,
Ly6h, Lyar, Lypd1, Macrod2, Mad2l1, Mad2l1bp, Maf, Mak16, Maml2, Man2c1, Map2k3, Map2k5, Map3k14, Map3k5, Map3k6, Marc2, Marchf5, Mast3, Mat2a, Matn2, Mbd3, Mbd4, Mboat1, Mbtd1, Mcat,
Mccc1, Mcee, Mcl1, Mcm10, Mcm3ap, Mcm4, Mcm7, Mcrip2, Mdh1, Mecr, Med22, Melk, Metap1, Metap1d, Mettl17, Mettl28, Mff, Mfng, Mgarp, Mgll, Mgst2, Mgst3, Mia2, Mib1, Mib2,
Micos13, Mif4gd, Miga2, Miip, Mios, Mis18bp1, Mitd1, Mknk2, Mlh1, Mlph, Mlx, Mlxipl, Mlycd, Mmaa, Mmadhc, Mmd, Mmd2, Mmp19, Mmp9, Mmut, Mndal, Mogs, Morn4, Mov10l1, Mpdu1,
Mphosph9, Mplkip, Mpnd, Mpst, Mrap, Mrm3, Mrnip, Mrpl1, Mrpl11, Mrpl12, Mrpl14, Mrpl15, Mrpl20, Mrpl21, Mrpl24, Mrpl34, Mrpl37, Mrpl38, Mrpl39, Mrpl41, Mrpl44, Mrpl46, Mrpl49, Mrpl50, Mrpl53,
Mrpl55, Mrpl58, Mrpl9, Mrps11, Mrps12, Mrps22, Mrps23, Mrps24, Mrps28, Mrps30, Mrps31, Mrps35, Mrps5, Mrps6, Mrps7, Mrps9, Mrrf, Mrtfb, Ms4a4d, Ms4a6b, Msh2, Msh3, Msh5, Msra, Msrb2,
Mst1, Mt1, Mt2, Mtch2, Mterf4, Mtf1, Mtfp1, Mtfr1l, Mtg2, Mthfd1, Mtmr7, Mto1, Mtor, Mtres1, Mtx1, Muc1, Mvd, Mxd3, Mxd4, Myg1, Myl10, Myl2, Mylpf, Mymk, Myo19,
Myo7b, Mzt2, N4bp2l1, Naa10, Naa30, Naa38, Naa40, Nabp1, Nap1l4, Nat8f1, Natd1, Naxd, Ncapd2, Ncapg, Ncapg2, Ncaph, Ncaph2, Ncbp1, Ncbp3, Ncoa1, Ndrg2, Ndst4, Ndufa12, Ndufa2, Ndufa5,
Ndufa6, Ndufa9, Ndufaf1, Ndufaf4, Ndufaf5, Ndufb10, Ndufb2, Ndufb3, Ndufb6, Ndufb7, Ndufb8, Ndufc2, Ndufs1, Ndufs2, Ndufs6, Ndufs7, Ndufv1, Ndufv2, Ndufv3, Necap2, Nelfcd, Neu2, Nfkbiz, Nfs1, Ngdn,
Ngfr, Nhp2, Nid2, Nipsnap1, Nit2, Nkg7, Nkx2-9, Nmb, Nme3, Nmnat1, Nmu, Nnmt, Nolc1, Nop10, Nop53, Notch1, Npc2, Npff, Nprl2, Nqo2, Nr1h3, Nr4a3, Nrbp2, Nrep, Nrf1,
Nrg4, Nrm, Nsdhl, Nt5c2, Nt5dc2, Nt5m, Nthl1, Ntmt1, Nucks1, Nucleolin, Nudt1, Nudt13, Nudt14, Nudt16l1, Nudt22, Nudt7, Nudt9, Nuf2, Numa1, Nup62, Nup85, Nup93, Nutf2, Nxf1, Nxt1,
Odf2l, Ogfod2, Ogfod3, Oip5os1, Olfr64, Olr1, Oma1, Omp, Ophn1, Oplah, Orc1, Orc6, Orm1, Ormdl3, Osbpl11, Osbpl1a, Osgep, Otp, Oxld1, Oxnad1, P2rx4, Pabpn1, Pag1, Pagr1a, Pak1ip1,
Pald1, Pan2, Pank1, Pank3, Pard3b, Parm1, Parp10, Parp2, Parp9, Pask, Pax4, Pax5, Pbdc1, Pbk, Pbld2, Pbx2, Pcca, Pccb, Pclaf, Pcmtd1, Pcx, Pdap1, Pdcd10, Pdcd2l, Pde1a,
Pde6c, Pde9a, Pdf, Pdia6, Pdk1, Pds5a, Pdzk1, Pecr, Peg3, Pelp1, Pepd, Pet100, Pex11a, Pex13, Pex16, Pfdn6, Pfkfb1, Pfkp, Pgd, Pgm2, Pgp, Phaf1, Phb1, Phb2, Phf5a,
Phyhd1, Pick1, Pigc, Pigo, Pigq, Pigu, Pigyl, Pih1d1, Pikfyve, Pim3, Pimreg, Pin1, Pla1a, Pla2g12a, Pla2g15, Pla2g2a, Pla2g2c, Plbd1, Plcb2, Plekha4, Plekhf2, Plekhg6, Plin2, Plin4, Plin5,
Plk1, Plk4, Plvap, Plxna2, Pmm1, Pms2, Pmvk, Pnpla7, Pnpla8, Poglut2, Pold1, Pold2, Pold3, Pole, Pole2, Pole4, Polg, Polr1a, Polr1c, Polr2e, Polr2g, Polr3g, Polrmt, Pop7, Popdc1,
Popdc3, Ppa1, Ppan, Ppara, Ppargc1a, Ppargc1b, Ppcs, Ppie, Ppih, Ppnr, Ppp2r1b, Ppp3ca, Pradc1, Prdx3, Preb, Prg4, Prim1, Prkag1, Prkn, Prkrip1, Proc, Prodh, Prom2, Proser1, Proser2,
Prpf19, Prpf38a, Prpf38b, Prpf6, Prx, Psen2, Psmb10, Psmb8, Psmb9, Psmc3, Psmd13, Psmd14, Psmd4, Psme1, Psme3ip1, Psmg1, Psmg3, Ptcd1, Ptcd2, Ptdss2, Ptf1a, Ptgdr, Ptges, Ptges2, Ptgr2,
Ptgr3, Pth1r, Ptn, Ptp4a1, Ptpn1, Ptpn2, Ptprv, Ptrhd1, Pttg1, Pttg1ip, Pwp2, Pwwp3a, Pxmp2, Pxmp4, Pycard, Pycr2, Pycr3, Pyroxd1, Qars1, Qdpr, Qsox1, Qtrt1, R3hdm1, Rab13, Rab15,
Rab24, Rab29, Rab38, Rab9, Rabggtb, Racgap1, Rad51, Rad51ap1, Rad54l, Ran, Ranbp10, Rarres2, Rars2, Rasa3, Rbbp7, Rbks, Rbm10, Rbp4, Rbx1, Rcl1, Rdh12, Rdh13, Rdm1, Recql4, Reep1,
Reep2, Reep3, Resf1, Retn, Retnla, Retsat, Rev3l, Rfc1, Rfc2, Rfc4, Rgcc, Rgr, Rhbdf1, Rhbdl1, Rhd, Rhno1, Rilpl2, Riox1, Ripply3, Rita1, Rmc1, Rmdn3, Rmi1, Rmnd5a, Rn18s,
Rn45s, Rnase1, Rnaseh2c, Rnf146, Rnf225, Rnf8, Robo4, Rpa2, Rph3a, Rpia, Rpl13a, Rpl15, Rpl21, Rpl5, Rpp25l, Rps27, Rpusd4, Rrp1, Rrp12, Rrp1b, Rsbn1, Rsph6a, Rtp3, Rxrb, Rxrg,
S100a8, Saa2, Saa3, Saal1, Samm50, Sap18, Sash3, Sbno1, Scand1, Scara5, Scd1, Scd2, Scn5a, Scnn1g, Scrg1, Sdc1, Sdha, Sdhb, Sdhd, Sdr42e1, Sdsl, Sec14l2, Sec14l4, Selenbp1, Selenoh,
Sell, Sema3a, Sema4b, Serf2, Serhl, Serpina3g, Serpina3m, Setd4, Setdb1, Sf3a3, Sf3b1, Sfxn1, Sfxn2, Sgcd, Sgf29, Sh2b2, Shc3, Shcbp1, Shfl, Shmt1, Sigirr, Siglece, Sil1, Sipa1, Sirt3,
Skic2, Skic8, Slc10a6, Slc12a7, Slc16a1, Slc16a6, Slc19a1, Slc1a3, Slc22a17, Slc22a3, Slc22a6, Slc25a11, Slc25a14, Slc25a19, Slc25a20, Slc25a25, Slc25a26, Slc25a28, Slc25a45, Slc25a51, Slc26a6, Slc2a4, Slc31a1, Slc35a2, Slc39a3,
Slc40a1, Slc4a4, Slc52a2, Slc5a11, Slc5a4a, Slc5a6, Slc9b2, Slf1, Slfn8, Slit1, Sltm, Smarcal1, Smarce1, Smc1a, Smc2, Smim11, Smim48, Smpd2, Smpd5, Sncb, Snf8, Snhg1, Snrk, Snrnp70, Snrpb2,
Sntg2, Snx22, Sod2, Sorbs1, Sorl1, Sox18, Sox5, Sp6, Spag5, Sparcl1, Spast, Spc25, Spcs3, Spdl1, Spef1, Spin4, Spmip5, Spns1, Spon1, Spon2, Spout1, Spp1, Srebf1, Srgn, Srp19,
Srp9, Srpx, Srrd, Srsf6, Ssr2, Ssrp1, St3gal1, St3gal5, St8sia5, Stard7, Stat1, Stat5a, Stc2, Steap4, Stk16, Stx18, Stx8, Stxbp2, Sub1, Sucla2, Suclg1, Suds3, Sult1a1, Sun2, Supt5,
Suv39h1, Syf2, Syn2, Syne2, Syne4, Syt12, Sytl3, T2, Tab3, Tada2a, Taf12, Taf1c, Taf1d, Taf5l, Taf6l, Taf7, Taldo1, Tamm41, Tap2, Tars2, Tbc1d22a, Tbl2, Tceanc2, Tcf19, Tcf20,
Tcp11, Tefm, Tekt1, Tenm4, Tep1, Tex2, Tex261, Tfam, Tff2, Tfip11, Tfpi2, Tfrc, Tgfbi, Tgm2, Thnsl2, Thoc2l, Thoc3, Thoc6, Thrsp, Timeless, Timm10, Timm13, Timm22, Timm44, Timm50,
Tiparp, Tk1, Tlcd2, Tle1, Tlr2, Tmbim4, Tmco4, Tmed1, Tmed4, Tmed8, Tmem101, Tmem11, Tmem120b, Tmem131l, Tmem14c, Tmem151b, Tmem167, Tmem176a, Tmem186, Tmem208, Tmem216, Tmem242, Tmem243, Tmem266, Tmem41a,
Tmem45b, Tmem53, Tmem80, Tmpo, Tmt1b, Tmx1, Tnfrsf18, Tnfrsf8, Tnfsf13b, Tnni2, Tnni3, Tnnt1, Tomm20, Top2a, Tor2a, Tpcn2, Tpgs1, Tpst1, Tpx2, Traf4, Trap1, Trappc3, Trappc5, Trappc6a, Trf,
Triap1, Trim12a, Trim25, Trim33, Trim41, Trip10, Trp53bp1, Trpc2, Trub2, Tshb, Tspo, Tsr3, Tssc4, Ttc27, Ttc3, Ttc5, Txnip, Txnrd2, Tyk2, Tzmp1, U2af1l4, Uba7, Ubac1, Ube2g2, Ube2i,
Ube2v2, Ube3c, Ubfd1, Ubox5, Ubtf, Ubxn1, Uchl5, Ufc1, Uggt1, Uox, Upb1, Uqcrc1, Uri1, Urod, Uros, Use1, Usf2, Usp7, Utp20, Utp25, Vcan, Vcf1, Vdac1, Vgll4, Vipas39,
Vldlr, Vma22, Vmn1r56, Vps28, Vps37a, Vrk1, Vrk3, Vti1a, Vwa8, Wac, Wdhd1, Wdr43, Wdr74, Wdr83, Wdr90, Wfdc1, Wfdc12, Wnk4, Wnt6, Wnt9b, Xbp1, Xist, Xrcc1, Xrcc6, Xtbd1,
Yeats4, Yipf1, Yipf2, Zbtb16, Zbtb17, Zc3h11a, Zc3h15, Zeb2, Zfp1, Zfp110, Zfp112, Zfp26, Zfp30, Zfp768, Zfp771, Zfp787, Zfp790, Zfp91, Zfp93, Zfyve19, Zfyve21, Znhit3, Zscan26
